Organism: Homo sapiens
Source: Harmonizome dataset Tahoe Therapeutics Tahoe 100M Perturbation Atlas
Set type: drug perturbation
Association: gene-drug perturbation associations by differential expression of gene following drug perturbation
Measurement: gene expression by RNA-seq

Increased expression (100):
AKAP12, AHNAK, EEF2, TXNRD1, DST, PCBP2, MAP1B, MYH9, RPS18, PLEC, PABPC1, MSN, MAP4K4, PPP1R15A, YBX3, NPM1, UAP1, EIF1, ANKRD11, ERRFI1, NAMPT, MCL1, RPL3, EEF1A1, UGCG,
APP, HSP90AB1, IARS1, PALM2AKAP2, LIMA1, FLNA, DYNC1H1, LPP, AKT3, KTN1, RND3, GARS1, ETS1, ARHGEF2, XPOT, RASSF8, SLC2A3, FRMD6, BCAR3, EIF4B, EIF3A, EMP1, BDNF, KLF7, CORO1C,
ANK2, KLF6, DDAH1, ASPH, TEAD1, HSPA9, CARS1, PPP3CA, CRIM1, MED13L, EEF1G, TPM3, ERBIN, NEDD4, MARS1, YARS1, ACTG1, NCKAP1, SERPINE1, SLC38A2, RPS2, NFE2L1, PAPPA2, DLC1, NAV3,
EPB41L2, MARCHF4, MTHFD2, APLP2, ACTN1, HMGA1, CAMK2D, NCOR2, CTNNA1, MYCBP2, RPS12, BRWD1, SLC7A11, LOC112694756, TARS1, FAM120A, RBM39, KCNQ5, PAWR, IMMP2L, HNRNPA1, DNAJC5, TSC22D1, AEBP2, ANKRD28

Decreased expression (100):
GAPDH, HSP90B1, SLC8A1, PHACTR1, EXT1, GPC6, LSAMP, VIM, DTNA, TPT1, TMSB10, HSP90AA1, ANK3, MAPKAP1, PTMA, ADAMTS6, HMGA2, WSB1, RBMS3, CDH13, VCL, FN1, EFNA5, HSPA5, PBX3,
PDE4D, PTK2, RPL35A, RPS24, TM4SF1, KIAA1549L, CALM1, TOP2A, KCNMA1, NABP1, C2CD2, SAMD3, SMC4, YWHAB, ZNF804A, SP100, HMGB1, TAS2R14, HNRNPH1, DIAPH3, CAVIN1, MDM2, TANC2, ANTXR2, HNRNPA2B1,
TRIO, GLIPR1, CFAP251, DSCAM, RPS27A, MYO10, ARHGAP18, PTPRK, PCDH11X, ELL2, TMEM263, VDAC1, MSANTD3, RIGI, RPL9, VEPH1, NUCKS1, FGD6, NAV1, PRKG1, ARPC2, RPS6, CENPF, PTPRD, MT2A,
RPS21, CDK14, APBB2, SEMA3C, FRMD4A, IFI16, BZW1, RAB1A, MKI67, GBE1, P4HB, MAML3, NGLY1, CALD1, COL6A2, ZSWIM6, ALCAM, PTCHD4, UQCRB, CCDC80, FUS, RPS19, ASPM, ARL6IP1, NRIP1

Set: Neratinib (maleate)_LOX-IMVI
Neratinib (maleate) perturbation in LOX-IMVI cell line (Tahoe Therapeutics)
